INA
Homo sapiens, Harmonizome dataset CM4AI KOLF21J CRISPRi Gene Perturbation Atlas

internexin neuronal intermediate filament protein, alpha. Neurofilaments are type IV intermediate filament heteropolymers composed of light, medium, and heavy chains. Neurofilaments comprise the axoskeleton and they functionally maintain the neuronal caliber. They may also play a role in intracellular transport to axons and dendrites. This gene is a member of the intermediate filament family and is involved in the morphogenesis of neurons. [provided by RefSeq, Jun 2009] (NCBI Entrez Gene Database, 9118)

Set type: gene perturbation
Association: gene-gene perturbation associations by differential expression of gene A following perturbation of gene B
Measurement: gene expression by RNA-seq

Increased expression (188):
CLEC9A, SLC6A13, CXCL1, IL31RA, LAMP3, FGF16, KCNJ9, ANKRD62, C7orf57, TEKT5, TMEM176A, CACNA1I, KCNA7, FYB1, CH25H, TTC36, CXCR6, C17orf114, LAPTM5, PLEKHG7, SKOR1, SCG2, OR10A2, DRICH1, SIRPB1,
SOX18, ASB15, ADGRG1, LRRC53, LRRC52, PODN, PCDHGA12, GAD2, SLC22A7, SPACA1, CPLX4, EPPIN, RGPD4, PTGFR, C11orf87, SHCBP1L, GFAP, HSD3B7, FAM9B, CSTL1, CD22, SIX6, LRRN4CL, OR52E4, FCMR,
SMPX, C20orf202, TAF9B, SRGN, ST6GALNAC2, MCHR2, ZNF727, GIPC3, GNGT2, CCN6, H3C13, PRRT1B, OR2I1, DYNAP, LGSN, CPED1, AAK1, PCDHA2, REG4, MAP1LC3C, CCDC17, GOLGA6L4, PTP4A1, SIM2, C1orf162,
MIP, TBX3, ALG10B, PLEK2, GDF9, NHERF4, NRGN, LY6G6C, MAB21L3, NPBWR1, CPA4, SPATA4, FAM163A, GP5, LCT, AKR1B10, IL17REL, TAT, ERMN, ONECUT3, PRSS57, ENTPD8, APBB1IP, SRD5A2, DCN,
OTOP3, PRSS37, ZNF132, VAV1, SIGLEC16, SIGLEC15, TTC16, CATIP, ANKRD20A1, P2RX3, WNT7B, MAPK11, CSF3R, ANKRD33, TMEM156, ROM1, MT1A, HHIPL2, AGBL1, ARGFX, DCT, OR56B1, LRRC31, TRPM8, TMEM215,
IL31, PSORS1C1, SERPINC1, CIB4, C9orf50, NUTM2F, SCN3A, SNAI2, PCDHAC1, RADX, RAB29, MGAM, NPIPB12, RPL23, NRL, OAS3, IRF9, CCDC78, STKLD1, PRB3, NEBL, FANCC, PLEKHA7, RAPGEF6, KCTD9,
C1GALT1, KARS1, MRI1, CCDC124, SPATA24, BRICD5, SHF, SP110, CARNMT1, LATS1, KCNJ12, MARCHF3, KRIT1, NFKBID, MZT1, PIK3R6, WNT3A, TET3, HTT, AGT, MED28, HLF, AMDHD1, NIPBL, IQGAP1,
GSDMD, SYNJ2, PEX5L, RBL1, NR2E3, NID2, AFF2, FOXO6, BRINP1, ATXN7L1, BTG2, PRPS1, SLC25A17

Decreased expression (82):
HORMAD2, TBX22, TEX101, COX7A1, ARRDC2, SPMIP7, EBI3, CHTF8, CLCNKB, CD8B, RORC, CEP295NL, UCP3, EIF2S3B, BTC, NOTO, PRB2, PCDHB13, S100G, ARL14EPL, PROX2, EFCAB9, KCNS1, TEX19, UTS2B,
HK3, NIPAL4, MOS, TRIM7, HPX, ZNF222, PPIA, KRAS, CALR, PM20D1, MRPL3, IFI27, RNF7, FGF22, FDFT1, CNBD2, YARS1, RMP24, IL5RA, GPR162, DEPP1, GABRR2, NAALAD2, PRMT7, RNF141,
TTC13, IGSF23, PBDC1, USE1, MMAB, ADRA1D, TMEM201, EPAS1, CORO1B, PON2, STYK1, CACNG2, ACP3, BBS1, IMP3, MZT2A, NPB, NIPSNAP3B, TMEM45A, GOLGA6L10, LRRC3, C12orf42, ACADSB, KDM2A, MTCL1,
CYP2F1, TMEM185B, LRRC7, TLCD3A, BLOC1S2, NT5M, ARL6
